Gene set: CDK9
Species: Homo sapiens
Database: Enrichr library LINCS L1000 CRISPR KO Consensus Sigs
Set type: genes differentially expressed after knockdown, knockout, mutation or overexpression of the named gene
Resource: https://maayanlab.cloud/sigcom-lincs/#/Download

Up-regulated or higher (244):
PEG10, RAMP1, AIDA, HTRA1, AHCY, AKR7A2, SLC2A4RG, RFC5, MCCC2, XYLT1, ALDH7A1, YWHAZ, LYN, NT5DC2, CYB561, ADD3, ARPC1B, LPCAT1, PTP4A2, ATP2A2, NUDCD3, NEBL, ADAM28, CDH11, A2M,
TIMP3, COL5A1, MTA1, BPHL, COX15, IDH2, IMPDH2, SERPINB6, RAB25, PODXL, HSD17B8, GLTP, JAG2, IVD, ACP6, SH3BP4, CX3CL1, F12, ASCL1, CLEC7A, ALDH6A1, ZW10, RGS10, FGFBP1, NTRK2,
OGFOD1, DOK5, CLDN10, ATP5F1D, FGFR3, NCOR2, ALDH5A1, PLLP, TYRP1, OXA1L, ADO, DUSP3, ACKR3, ERLIN2, TAPBP, VEGFA, RFTN1, LDB2, CHST15, EIF4B, MYL1, PALLD, COG4, SCD, COLEC12,
CKB, NBEAL2, PCYOX1L, PAAF1, ALCAM, CIRBP, LITAF, TRIB2, CHST1, CD93, PFKL, PLAT, NIPSNAP1, SLC25A15, CYFIP1, PPIF, EIF3F, EPCAM, CRABP1, UGT2B17, HLA-DQA1, MUC5B, TSPAN1, PLEKHJ1, NONO,
ANXA6, PAPSS2, CYBA, SIRT3, BUB3, LPP, UBE2G2, ZFP36L2, COG7, SORD, PID1, AASDHPPT, IKBKE, MGAT4B, CLNS1A, F3, TNFRSF10B, APEH, SCNN1A, GAPDH, RBM8A, OPHN1, ALDH4A1, AHNAK, LTA4H,
GAS2L1, ASAP2, TOMM20, PRKDC, TCTN2, OLFM1, SS18L1, SLC35E2B, PRKD3, ARL4C, SKP2, PRKCQ, ARL6IP1, SERPINA5, HEATR1, DNPH1, WSB2, AKR7A3, TNS3, SPG11, AHSG, RUVBL1, SUCLG2, DHRS1, ABLIM1,
TRAPPC6A, GSTK1, ANOS1, CBR4, WFDC1, FERMT1, NAP1L4, FCGBP, PLAU, DPYSL3, TMT1A, RNASET2, TCF25, OLFML2A, LMO2, GNAS, IMPA2, IGFBP2, PXMP2, RPS4Y1, PI3, PSIP1, PKP3, GSTZ1, PTPRN2,
MB, OBSL1, APLP2, DALRD3, CCNG1, PEBP1, PWWP3A, PADI2, EP400, HK2, VCL, SERPINB9, DLK1, COPS6, MLEC, OSBPL3, SLC2A10, PTGER2, TTC3, SPINT2, RAB22A, TP53, ARHGAP32, LGALS1, CDH1,
CCNB1, RXRA, SPON1, DHTKD1, AKT1, THBS1, MMP12, TNNT1, PRMT2, SORL1, HEBP1, CAPNS1, CDC42EP3, ACAT1, ICMT, SYT17, EEF1A2, TAF10, CLDN7, SLC25A1, FXYD6, BZW2, THBS2, KRT19, PRR7,
TCTA, RTN2, IGFBP5, DCAF7, CPNE1, MYBL1, ITGAX, SDC1, PDE2A, COQ9, SRD5A1, BIN1, IL17RB, NDUFAF3, SERPINA1, S100A2, TPP1, GAMT, CTNNB1

Down-regulated or lower (245):
ABCA8, ACKR1, ACSL1, ADAMTS1, ADGRL2, ADIPOQ, ADIRF, AFF1, AHI1, AIM2, AKAP12, AKAP8, AKR1C1, AKR1C2, AKR1C3, ANAPC10, ANKRD12, ANXA1, ANXA3, APMAP, APOD, ARG2, ARL4A, ASNS, ATF3,
AZGP1, BAZ2B, BBX, BCAT1, BCHE, BCL7B, BRD4, BTBD3, BTG1, BTG2, C1GALT1, C1QB, CCL19, CCN3, CD55, CDS2, CEACAM1, CEACAM6, CEACAM8, CEBPG, CENPN, CFD, CGRRF1, CHAC1, CHIC2,
CHMP4A, CIDEC, CITED2, CKS1B, CKS2, CLC, CLDN1, CLGN, CLPX, CLU, CNIH4, COXFA4, CPM, CREB1, CRISP3, CRYAB, CRYM, CSGALNACT1, CSNK2A1, CST3, CSTA, CTH, CTSG, CXCL1, CXCL11,
CXCL2, CYBB, CYP1B1, CYP4F3, DCN, DDIT3, DDRGK1, DDX3X, DEFA4, DSTN, DUSP5, EGR1, EIF5, ELANE, ELOVL4, ENPP2, ESF1, FGFR1, FKBP14, FLRT3, FOSB, FPGS, GABARAPL1, GABPB1, GABRE,
GADD45B, GCLM, GGH, GJA1, GLRX, GNA11, GOLM1, GPATCH8, GRIA2, GSPT2, HBD, HMOX1, HOXB2, HOXB6, HOXB7, HOXC10, HOXC6, HSPA2, ID2, IFRD1, IL13RA2, ING3, ISCA1, ITGBL1, JARID2,
JMJD6, JUNB, KANSL1L, KIN, KLHL7, LANCL2, LGALS8, LMO4, LSM5, LTF, LY96, MAGEA4, MED21, MEOX2, MGAM, MLLT11, MMP8, MNDA, MPO, MS4A3, MT1G, MT1M, MT1X, MYO6, NAT1,
NAV3, NEFH, NFIL3, NINL, NMT2, NNMT, NOP56, NPC1, NR4A1, NR4A2, NSFL1C, NUCB2, NUDT15, NXT2, PARP2, PCLAF, PCNA, PCOLCE2, PCSK5, PERP, PHACTR2, PIK3CA, PIP, PLA1A, PLAAT3,
PLBD1, PLIN1, PMAIP1, PMF1, POLE2, PON3, PPM1A, PPM1D, PPP1R15A, PRG2, PROCR, PRPF18, PSAT1, PSMC6, PSMD12, PTP4A1, PTS, RAB32, RALA, RIT1, RLF, RNASE2, RNF6, S100A12, S100A8,
S100A9, S100P, SCARB2, SEC61G, SERPINB7, SGCB, SGK1, SLC12A2, SLC19A2, SLC22A3, SLC25A4, SLC30A1, SLC31A2, SLC38A2, SMURF2, SNAP25, SNAPC1, SNRPB, SNRPB2, SOAT1, SOCS1, ST18, STAM, TASP1, TBC1D9,
TENM1, TIMP4, TM4SF20, TMEM87A, TMX4, TNFAIP6, TOB2, TRIB3, TSPAN6, TXN, TXNDC9, UBB, WIPI1, WTAP, XCL1, YAP1, ZNF43, ZNF430, ZNF432, ZNF91
